Organism: Homo sapiens
Source: ChEA3 benchmark signatures
Content: genes that go up after a single transcription factor is knocked out, knocked down or overexpressed (GEO study)

Genes (130):
- ACOT9 (acyl-CoA thioesterase 9)
- ADH1A (alcohol dehydrogenase 1A (class I), alpha polypeptide)
- AKAP12 (A-kinase anchoring protein 12)
- ARF4 (ARF GTPase 4)
- ARHGDIG (Rho GDP dissociation inhibitor gamma)
- BRMS1 (BRMS1 transcriptional repressor and anoikis regulator)
- CALCA (calcitonin related polypeptide alpha)
- CAMKK1 (calcium/calmodulin dependent protein kinase kinase 1)
- CCDC116 (coiled-coil domain containing 116)
- CCNE1 (cyclin E1)
- CDCP2 (CUB domain containing protein 2)
- CGREF1 (cell growth regulator with EF-hand domain 1)
- CHMP2A (charged multivesicular body protein 2A)
- CHRNB1 (cholinergic receptor nicotinic beta 1 subunit)
- CLDN1 (claudin 1)
- CNGA1 (cyclic nucleotide gated channel subunit alpha 1)
- CNN2 (calponin 2)
- COQ9 (coenzyme Q9)
- CPM (carboxypeptidase M)
- CPS1 (carbamoyl-phosphate synthase 1)
- CXCL1 (C-X-C motif chemokine ligand 1)
- CXCL2 (C-X-C motif chemokine ligand 2)
- DHRS7B (dehydrogenase/reductase 7B)
- DHRS9 (dehydrogenase/reductase 9)
- DND1 (DND microRNA-mediated repression inhibitor 1)
- DPEP1 (dipeptidase 1)
- ECM1 (extracellular matrix protein 1)
- EDN1 (endothelin 1)
- EFNB2 (ephrin B2)
- EMP3 (epithelial membrane protein 3 (MAM blood group))
- EXOSC2 (exosome component 2)
- FXYD5 (FXYD domain containing ion transport regulator 5)
- GET1 (guided entry of tail-anchored proteins factor 1)
- GLRX5 (glutaredoxin 5)
- GPA33 (glycoprotein A33)
- GPD1 (glycerol-3-phosphate dehydrogenase 1)
- H1-1 (H1.1 linker histone, cluster member)
- HGD (homogentisate 1,2-dioxygenase)
- HTRA1 (HtrA serine peptidase 1)
- IGHM (immunoglobulin heavy constant mu)
- IL2RG (interleukin 2 receptor subunit gamma)
- ITGB3 (integrin subunit beta 3)
- ITPRIPL1 (ITPRIP like 1)
- KANK4 (KN motif and ankyrin repeat domains 4)
- KCNN4 (potassium calcium-activated channel subfamily N member 4)
- KLHL40 (kelch like family member 40)
- KRT14 (keratin 14)
- KRT15 (keratin 15)
- KRT17 (keratin 17)
- KRT19 (keratin 19)
- KRT23 (keratin 23)
- KRT6A (keratin 6A)
- KRT7 (keratin 7)
- KRT8 (keratin 8)
- KRT80 (keratin 80)
- LOXL3 (lysyl oxidase like 3)
- LXN (latexin)
- MACC1 (MET transcriptional regulator MACC1)
- MAD1L1 (mitotic arrest deficient 1 like 1)
- MARCKS (myristoylated alanine rich protein kinase C substrate)
- MCAM (melanoma cell adhesion molecule)
- MED22 (mediator complex subunit 22)
- MICAL2 (microtubule associated monooxygenase, calponin and LIM domain containing 2)
- MINDY3 (MINDY lysine 48 deubiquitinase 3)
- MIR338 (microRNA 338)
- MRPL12 (mitochondrial ribosomal protein L12)
- MRPL36 (mitochondrial ribosomal protein L36)
- MSLN (mesothelin)
- NDUFAF4 (NADH:ubiquinone oxidoreductase complex assembly factor 4)
- NETO2 (neuropilin and tolloid like 2)
- NFKBIA (NFKB inhibitor alpha)
- NFKBIZ (NFKB inhibitor zeta)
- NRBF2 (nuclear receptor binding factor 2)
- NUP210 (nucleoporin 210)
- OLFM3 (olfactomedin 3)
- OLFML3 (olfactomedin like 3)
- OTUD6B (OTU deubiquitinase 6B)
- P2RY2 (purinergic receptor P2Y2)
- PADI1 (peptidyl arginine deiminase 1)
- PADI2 (peptidyl arginine deiminase 2)
- PLAC8 (placenta associated 8)
- PNMA5 (PNMA family member 5)
- POLR2D (RNA polymerase II subunit D)
- PORCN (porcupine O-acyltransferase)
- PRSS23 (serine protease 23)
- RAD51 (RAD51 recombinase)
- RANGAP1 (Ran GTPase activating protein 1)
- RARRES1 (retinoic acid receptor responder 1)
- RASSF1 (Ras association domain family member 1)
- RCC1 (regulator of chromosome condensation 1)
- RFLNB (refilin B)
- RRP12 (ribosomal RNA processing 12 homolog)
- S100A16 (S100 calcium binding protein A16)
- S100A4 (S100 calcium binding protein A4)
- SCARNA17 (small Cajal body-specific RNA 17)
- SCGB1A1 (secretoglobin family 1A member 1)
- SCNN1G (sodium channel epithelial 1 subunit gamma)
- SDC1 (syndecan 1)
- SERPINB9 (serpin family B member 9)
- SERPING1 (serpin family G member 1)
- SLC14A1 (solute carrier family 14 member 1 (Kidd blood group))
- SLC25A48 (solute carrier family 25 member 48)
- SLC35E3 (solute carrier family 35 member E3)
- SPNS2 (SPNS lysolipid transporter 2, sphingosine-1-phosphate)
- SPON1 (spondin 1)
- SQLE (squalene epoxidase)
- SSNA1 (SS nuclear autoantigen 1)
- ST3GAL5 (ST3 beta-galactoside alpha-2,3-sialyltransferase 5)
- STEAP4 (STEAP4 metalloreductase)
- SULT1E1 (sulfotransferase family 1E member 1)
- SYT13 (synaptotagmin 13)
- TAGLN (transgelin)
- TCF19 (transcription factor 19)
- TCN2 (transcobalamin 2)
- TGM2 (transglutaminase 2)
- TIMP1 (TIMP metallopeptidase inhibitor 1)
- TIMP2 (TIMP metallopeptidase inhibitor 2)
- TMEM223 (transmembrane protein 223)
- TMSB4X (thymosin beta 4 X-linked)
- TNFAIP3 (TNF alpha induced protein 3)
- TNXB (tenascin XB)
- TRIP13 (thyroid hormone receptor interactor 13)
- TRMT61A (tRNA methyltransferase 61A)
- TSPAN4 (tetraspanin 4)
- TTYH2 (tweety family member 2)
- UHRF1 (ubiquitin like with PHD and ring finger domains 1)
- UNG (uracil DNA glycosylase)
- WDR4 (WDR4 tRNA N7-guanosine methyltransferase non-catalytic subunit)
- WFDC12 (WAP four-disulfide core domain 12)
- ZMYND19 (zinc finger MYND-type containing 19)

Experiment: IRF9 OE HUMAN GSE50002 CREEDSID GENE 1663 UP
